# Imatinib

Organism: Homo sapiens
Source: Enrichr library LINCS L1000 Chem Pert Consensus Sigs
Set type: genes differentially expressed after treatment with a drug or compound
Resource: https://maayanlab.cloud/sigcom-lincs/#/Download

Up-regulated or higher (247):
ABCE1, ACACA, ACAT2, ACOX2, ACP5, ACSL3, ACVR1, AKAP11, ALDOC, ANPEP, ARMCX1, ASPH, ATP13A3, AURKB, AZGP1, B4GALT6, BAZ1A, BEX4, BHLHE40, BRIX1, C7, CALML5, CAMK2N1, CCDC86, CCL2,
CCNE1, CCNE2, CD200, CD44, CDC25A, CDCA4, CDCP1, CHST2, CNIH3, COL15A1, COL6A1, COL6A3, CPVL, CRYBG1, CST6, CTPS1, CTSC, CYP51A1, DBF4, DBI, DCT, DEGS1, DHCR24, DHCR7, DHRS2,
DKC1, DMXL2, DPP4, DUSP2, DUSP4, DUSP5, DUSP6, DUSP7, EBP, EFHD2, EGR2, EGR3, EIF3B, ELK3, ELOVL6, EREG, ERG28, ESPL1, FADS1, FADS2, FASN, FDFT1, FDPS, FEN1, FGFBP1,
FGL2, FHOD1, FJX1, FOSL1, G0S2, G6PD, GAL, GALE, GALNT14, GALNT6, GEM, GLS, GNG11, GNPDA1, GPNMB, GREM1, GUCY1A1, GUCY1B1, HHEX, HK2, HMG20B, HMGA2, HMGCR, HMGCS1, HNRNPAB,
HOXB2, HOXB6, IDI1, IER3, IFRD2, IGF2BP3, IL13RA2, INHBA, INSIG1, IRAK1, ITGAE, JADE2, L1CAM, LBR, LDLR, LGALS2, LIPG, LMNB2, LPIN1, LRP8, LSS, LYZ, MAD2L1, MAGEA12, MAGEA3,
MAGEA6, MAMLD1, MAN1A2, MAPK6, MAT2A, MCM10, MCM6, ME1, MFSD12, MGA, MGLL, MREG, MRTO4, MSH2, MSMO1, MYBL2, MYC, NAA15, NCAPD3, NETO2, NID1, NID2, NOL11, NOP16, NOTCH2,
NPC1, NPTX1, NPY, NRP1, NSDHL, NT5DC2, PAK1IP1, PANK3, PBK, PBX3, PCP4, PDZRN3, PEG10, PELO, PFKP, PHLDA1, PHLDA2, PIP, PITPNC1, PLA2G7, PLAT, PLAU, PLXNA1, PMM2, PNP,
PNPLA3, POLR3K, PPIF, PTPRE, PTRH2, QPCT, RAB38, RAB7A, RAD23B, RASA1, RDH11, RGS17, RNF128, RNF144A, RPL10, RRM2, RRS1, RUFY3, SACS, SC5D, SCARB1, SCD, SCG5, SCML1, SERPINE2,
SFRP1, SH2B3, SHOX2, SLC16A6, SLC19A1, SLC20A1, SLC25A32, SLC2A6, SLC43A3, SLC61A1, SLCO4A1, SLIT2, SMC1A, SMTN, SORL1, SPHK1, SPRY2, SPRY4, SPTSSA, SQLE, SREBF2, SRM, SRPX, ST3GAL5, STC1,
STEAP1B, STX1A, SVIL, TEX10, TFAP2C, TFF1, TFRC, THAP11, TIMM9, TJP2, TMEM158, TMEM51, TMEM97, TNC, TUBB6, UAP1L1, UBL4A, UMPS, UTP18, WDR3, ZBED2, ZBTB18

Down-regulated or lower (243):
IFT20, IFITM2, CA2, MAP1LC3B, RCAN1, SV2C, MT1E, JUP, STC2, HBP1, ATF4, OSBPL9, DLX5, GADD45B, CRYAB, SARAF, EPHX1, DHRS3, PSAT1, CYP1A1, SERPINA3, EIF4A2, KRT13, ABCG1, ACSL5,
RBP1, OAS2, DDIT3, SELENOP, ENPP4, TNFSF10, HEBP1, MECOM, TMT1A, CFH, EIF3F, WIF1, UFC1, SYBU, SH3BGR, TAGLN, GSDMB, MAP2K6, PDIA3, DNAJB9, RARRES1, DDIT4, MBNL2, JCHAIN, CYBA,
SAT1, WFDC2, RGCC, DRC9, CNOT4, RBBP4, ATF3, SLC16A4, GRIA2, PENK, HMGN3, SCAND1, CFB, RBKS, PBLD, PAPSS1, GGH, GOLPH3L, IFI27, SCRG1, ATP1A2, SURF1, NFE2L1, SCPEP1, TOB1,
PLAAT3, NOP53, CD14, HERPUD1, KLF9, MT2A, PTP4A1, NDRG1, BDH2, HSPA5, DDB2, CLU, YPEL1, MT1X, TSPAN7, FGFR3, EIF1, ALDH6A1, DEPP1, ALDH1A1, MT1G, STK38L, MSLN, ADAM28, ABLIM1,
HSPB8, EFEMP1, ZMAT3, GSTZ1, PSAP, MAGED2, FCGBP, BTG1, GPRC5B, IFI6, CFI, AKR1C2, ASS1, KRT17, PDGFD, ERGIC3, CHMP5, IFI44L, CD163, ADIRF, ALDH3B1, ATP5IF1, PCK2, CCPG1, ASNS,
IFIT3, FKBP11, C1S, PNRC1, ID3, TSC22D3, SERPING1, PPOX, IRS2, SLPI, MYLIP, RHOB, OASL, IFRD1, TP53, ATP9A, NDRG2, GNLY, EIF1AY, DYNLRB1, BAMBI, TP53I3, NMRK1, MSX1, AQP3,
RSRP1, FOLR1, TMEM59, GLUL, PMAIP1, MT1M, GALC, DNAJB1, AUTS2, DECR1, CP, PODXL, SH3YL1, SSR4, SPINK1, VGLL4, GABARAPL1, CEBPB, SPTBN1, SLC38A2, RNASET2, APOL1, NBR1, LMO4, GABRP,
SERPINI1, XBP1, FGF9, KLHL24, GPM6B, HP, MT1F, PSIP1, INHBE, EFHD1, SLC4A4, MT1H, CTH, C1R, ACTA2, SELENBP1, BST2, BEX1, GADD45A, SCGB2A1, PLAAT4, ALOX5AP, CHAC1, DNAJB4, TPD52L1,
GPX2, PADI2, IFITM1, NNMT, TXNIP, KLF5, AKR1C3, TRIM22, ABCA8, MT1HL1, ALDH2, PLEKHB1, IRF7, ANXA4, HSPA2, ATG14, HERC5, CYP4B1, DNAJB2, ISG15, ZIC1, ADH1C, KDM5A, GJA1, KRT5,
TNNC1, AKR1C1, NUPR1, ID1, FXR1, NEDD9, SERPINA5, FKBP1B, CRABP1, C3, STOM, ARID5B, MXI1, GRN, ABHD4, DHRS7, IFIT1, KDM5D
